Gene list: CRCGN014_HEPG2_3H:G09
Species: Homo sapiens
Database: Harmonizome dataset Carcinogenome Chemical Perturbation Carcinogenicity Signatures
Description: UnTrt perturbation at 3 h in HEPG2 (Carcinogenome)
Set type: small molecule perturbation
Association: gene-small molecule perturbation associations by differential expression of gene following small molecule perturbation
Measurement: gene expression by L1000 assay

Increased expression (46):
NUDT9 TREM1 MYLK ABHD6 PNKP CXCL2 HERC6 MSRA LCN2 SYNE2 DIPK1A INPP4B PPP1R13B CIAO3 ANO1 STIMATE ATP11B BMP4 STXBP2 RAB31 EPN2 NOTCH1 E2F2 DEF8 SORBS3
MICALL1 KDM5A SSBP2 IDE SRC DYRK3 CLPX SAA2 PPP2R1A SYNM SRD5A2 HSPBP1 CNPY3 CEP57 MAST2 VGLL4 WDTC1 DNAI1 PIK3R1 TIMM17B AHNAK2

Decreased expression (23):
- CCNB2 (cyclin B2)
- KDM3A (lysine demethylase 3A)
- C2CD5 (C2 calcium dependent domain containing 5)
- HSD17B11 (hydroxysteroid 17-beta dehydrogenase 11)
- IARS2 (isoleucyl-tRNA synthetase 2, mitochondrial)
- CDC20 (cell division cycle 20)
- NFKBIA (NFKB inhibitor alpha)
- RALA (RAS like proto-oncogene A)
- CDKN1B (cyclin dependent kinase inhibitor 1B)
- ARID5B (AT-rich interaction domain 5B)
- DNAJC15 (DnaJ heat shock protein family (Hsp40) member C15)
- TIMM9 (translocase of inner mitochondrial membrane 9)
- PGM1 (phosphoglucomutase 1)
- PEG10 (paternally expressed 10)
- FOXJ3 (forkhead box J3)
- YME1L1 (YME1 like 1 ATPase)
- NUP85 (nucleoporin 85)
- PCNA (proliferating cell nuclear antigen)
- IDH1 (isocitrate dehydrogenase (NADP(+)) 1)
- SPOUT1 (SPOUT domain containing methyltransferase 1)
- CES3 (carboxylesterase 3)
- PLEKHA5 (pleckstrin homology domain containing A5)
- OXA1L (OXA1L mitochondrial inner membrane insertase)
